Set: CRCGN009_HEPG2_24H:J23
Species: Homo sapiens
Database: Harmonizome dataset Carcinogenome Chemical Perturbation Carcinogenicity Signatures
Description: disodium 2-({4-[ethyl(3-sulfonatobenzyl)amino]phenyl}{4-[ethyl(3-sulfonatobenzyl)iminio]-2,5-cyclohexadien-1-ylidene}methyl)benzenesulfonate 1.29 um perturbation at 24 h in HEPG2 (Carcinogenome)
Set type: small molecule perturbation
Association: gene-small molecule perturbation associations by differential expression of gene following small molecule perturbation
Measurement: gene expression by L1000 assay

Increased expression (18):
CHMP6, MYLK, PPARG, MLLT11, STK10, NR3C1, AMDHD2, GSTZ1, STIMATE, CEBPD, RRS1, PLSCR1, MAP7, MEST, GPATCH8, COPS7A, FTO, DIPK1A

Decreased expression (24):
ADI1, NISCH, FAIM, ITGAE, CCNB1, DNTTIP2, CASP7, PCNA, NGRN, ACAA1, TWF2, RFC2, IDH1, GNAS, SLC35F2, EGF, HOXD11, NRIP1, NSDHL, LSM1, TMPRSS15, HOXD10, ACTL8, COXFA4
